# CPC003 PC3 24H-cefixime-10.0

Organism: Homo sapiens
Source: Enrichr library LINCS L1000 Chem Pert
Set type: genes differentially expressed after treatment with a drug or compound
Resource: https://clue.io/

Up-regulated or higher (26):
- ADRA1A (adrenoceptor alpha 1A)
- APOA1 (apolipoprotein A1)
- ATN1 (atrophin 1)
- BBS4 (Bardet-Biedl syndrome 4)
- CDK10 (cyclin dependent kinase 10)
- COG7 (component of oligomeric golgi complex 7)
- DNAH3 (dynein axonemal heavy chain 3)
- ECEL1 (endothelin converting enzyme like 1)
- EXT1 (exostosin glycosyltransferase 1)
- GBE1 (1,4-alpha-glucan branching enzyme 1)
- GNL3L (G protein nucleolar 3 like)
- GPR135 (G protein-coupled receptor 135)
- HTR3A (5-hydroxytryptamine receptor 3A)
- IFI44L (interferon induced protein 44 like)
- IL16 (interleukin 16)
- ITCH (itchy E3 ubiquitin protein ligase)
- JPT2 (Jupiter microtubule associated homolog 2)
- KAT7 (lysine acetyltransferase 7)
- KLHL22 (kelch like family member 22)
- LILRA5 (leukocyte immunoglobulin like receptor A5)
- MARS1 (methionyl-tRNA synthetase 1)
- NRXN3 (neurexin 3)
- PIK3R3 (phosphoinositide-3-kinase regulatory subunit 3)
- PLCB3 (phospholipase C beta 3)
- PRY (PTPN13 like Y-linked)
- WASHC3 (WASH complex subunit 3)

Down-regulated or lower (35):
ABCA5, ABCF3, ACOX1, ADRB3, APC, APOE, ARHGAP25, ARL2BP, ATXN2L, BASP1, BLK, CCDC33, CCDC40, CCL18, CD320, CDK2, CENPM, CETN3, COL2A1, CYP51A1, DCP1A, DPYD, ENPP1, EPHA7, FEN1,
FZD7, HAS1, HLA-DRA, ICOS, IPO7, NPRL2, NRF1, RAP1GAP, ZNF79, ZNHIT6
